Organism: Homo sapiens
Source: DSigDB
Evidence: expression signature from Connectivity Map microarrays

Down in PC3 cells (76):
CDC14B, LINC00273, ZBTB38, FAF2, APLP2, WNK1, NBPF12, SMC3, NRIP1, NBPF1, EIF4G1, CPNE3, ELF1, SF3B1, ZNF814, SNX27, KAT6A, LTBP1, TOB2, MYO10, STK16, CALM1, SMARCC1, MED1, ILF3,
SECISBP2L, SPIN1, KMT2A, LMNB1, MLEC, KDM4A, SKI, TMEM97, CEP350, WASHC4, BRD2, SEC22B, MARCKS, KDM4B, TXNIP, NCOA3, ANP32A, ENC1, RAD23B, NBPF9, TBL1X, AP2B1, NAA15, EXPH5, BPTF,
SOX9, FKBP10, USP1, BBX, SUPT4H1, NPM3, NEK1, CHD8, SF1, SYNJ2, NBPF10, SLC7A1, USO1, SLC39A7, SLC35D1, NR1D2, KDM2A, ELOA, SSH1, DSC2, CYP1B1, EDEM3, ASAP1-IT1, APP, PPP1R10,
TCF7L2

Up in PC3 cells (13):
- ATM (ATM serine/threonine kinase)
- CCN1 (cellular communication network factor 1)
- CXCL8 (C-X-C motif chemokine ligand 8)
- EIF2S3 (eukaryotic translation initiation factor 2 subunit gamma)
- LGR5 (leucine rich repeat containing G protein-coupled receptor 5)
- SPATS2L (spermatogenesis associated serine rich 2 like)
- SRSF6 (serine and arginine rich splicing factor 6)
- SSR3 (signal sequence receptor subunit 3)
- TGFB2 (transforming growth factor beta 2)
- THBS1 (thrombospondin 1)
- TRIM16 (tripartite motif containing 16)
- TUFT1 (tuftelin 1)
- ZNF652 (zinc finger protein 652)

Compound: methapyrilene
